BRD-K10846167_N-((1H-naphtho[2,3-d]imidazol-2-yl)methyl)-2-morpholino-9-(thiophen-3-yl)-9H-purin-6-amine_PC3_6.0_h_10.0_um
Homo sapiens, Harmonizome dataset LINCS L1000 CMAP Signatures of Differentially Expressed Genes for Small Molecules

Set type: small molecule perturbation
Association: gene-small molecule associations by differential expression of gene following small molecule perturbation
Measurement: gene expression by L1000 assay

Increased expression (48):
ABHD17A C6orf62 ATP6V1A MCUR1 SEMA3C NUCB1 ID2 COL1A2 FILIP1L F13A1 TMSB15A WLS ALDH5A1 MEF2C SIK1 COL3A1 SERPINA1 SCARB2 MDFIC HLA-DQA1 IER3 NEFH TGFB1 TPSAB1 NFKBIA
TMEM14B SFN TNFSF10 GJA1 ORM1 SPARCL1 CXCL2 H2BC21 KRT5 HSPA1A ID1 CFB IFT57 NQO2 DCN DUSP1 UBE2J1 SEPTIN2 EXPH5 CSTA FOS 1060P11.3 CRIP2

Decreased expression (39):
NET1, N4BP2L2, MARCKS, MID1, NUP62, FBXO11, SMAD3, ABL1, JMJD6, DUSP4, TBP, AXL, PNP, CDC25B, CCNA2, SUV39H1, DKK1, CDC25A, TNFRSF11B, ALDH1A2, FOXJ3, PFKP, AFF1, PLK1, TFF3,
DNAJB1, PPRC1, PPIF, SETD5, IGFBP4, ARMCX6, RNMT, PLIN2, FOSL1, TFAP2B, GLDC, PTX3, JADE2, TCN1
